Gene list: Dabrafenib_SW 900
Species: Homo sapiens
Database: Harmonizome dataset Tahoe Therapeutics Tahoe 100M Perturbation Atlas
Description: Dabrafenib perturbation in SW 900 cell line (Tahoe Therapeutics)
Set type: drug perturbation
Association: gene-drug perturbation associations by differential expression of gene following drug perturbation
Measurement: gene expression by RNA-seq

Increased expression (100):
ASPH, EXT1, HIVEP2, ZSWIM6, CXCL8, FAT1, CRIM1, ITGA2, PPP1R15A, APLP2, AKAP12, ATP2B1, MCL1, LOXL2, EREG, VIM, GRB10, SMAD3, PITPNC1, FLNA, NDRG1, PLOD2, MYH9, MAP4K4, HSP90AB1,
ERRFI1, MACF1, HSP90B1, SEPTIN9, FN1, AGPAT4, PLEC, KCNMA1, FNDC3B, EMP1, SPTBN1, RPL19, PPFIBP1, ABL2, TFPI2, SOX9, TBC1D8, PDIA4, NFATC2, CAMK1D, DUSP6, LAMC1, ARIH1, CLIP2, TOP1,
HNRNPA2B1, ACTN4, RABGEF1, SVIL, HSPA5, FAM13A, NPM1, SHB, AGO2, WWTR1, YWHAZ, SEMA4A, TPM3, SOD2, ERO1A, SFTPA2, HSPA8, PRKAR1A, NR3C1, SIK3, HSP90AA1, SLC2A3, PRRC2C, FAM107B, MAP3K4,
ATXN1, PCBP2, GPATCH2L, SGMS2, ATP2B4, JARID2, CTBP2, PALM2AKAP2, AREG, CSNK1A1, CALR, RCOR1, ANXA5, ELL2, HNRNPA1, UBASH3B, RFFL, ANO6, RICTOR, MBNL1, SLC4A7, PICALM, PABPC1, MYO10, PTK2

Decreased expression (100):
- CYP1B1 (cytochrome P450 family 1 subfamily B member 1)
- NRG1 (neuregulin 1)
- PTGS2 (prostaglandin-endoperoxide synthase 2)
- GAPDH (glyceraldehyde-3-phosphate dehydrogenase)
- SQSTM1 (sequestosome 1)
- HLA-B (major histocompatibility complex, class I, B)
- PTMA (prothymosin alpha)
- FTL (ferritin light chain)
- SYT1 (synaptotagmin 1)
- TMSB10 (thymosin beta 10)
- IFI27 (interferon alpha inducible protein 27)
- ZFP36L1 (ZFP36 like 1 zinc finger CCCH-type)
- SOS1 (SOS Ras/Rac guanine nucleotide exchange factor 1)
- SOX4 (SRY-box transcription factor 4)
- ITGA1 (integrin subunit alpha 1)
- SCD (stearoyl-CoA desaturase)
- OSMR (oncostatin M receptor)
- MRPS6 (mitochondrial ribosomal protein S6)
- RPL35A (ribosomal protein L35a)
- FTH1 (ferritin heavy chain 1)
- KLHL5 (kelch like family member 5)
- S100A6 (S100 calcium binding protein A6)
- HMGA2 (high mobility group AT-hook 2)
- RPS6 (ribosomal protein S6)
- TMEM165 (transmembrane protein 165)
- ZMYND8 (zinc finger MYND-type containing 8)
- LOC102724023 (glutamine amidotransferase class 1 domain containing 3B)
- DNAH5 (dynein axonemal heavy chain 5)
- TPT1 (tumor protein, translationally-controlled 1)
- TMEM156 (transmembrane protein 156)
- TAS2R14 (taste 2 receptor member 14)
- ETV1 (ETS variant transcription factor 1)
- TNS3 (tensin 3)
- ACTG1 (actin gamma 1)
- AOPEP (aminopeptidase O (putative))
- POTEF (POTE ankyrin domain family member F)
- PLEKHA5 (pleckstrin homology domain containing A5)
- CENPF (centromere protein F)
- PLIN2 (perilipin 2)
- MBD5 (methyl-CpG binding domain protein 5)
- RUNX2 (RUNX family transcription factor 2)
- WSB1 (WD repeat and SOCS box containing 1)
- GBE1 (1,4-alpha-glucan branching enzyme 1)
- LIMCH1 (LIM and calponin homology domains 1)
- NPEPPS (aminopeptidase puromycin sensitive)
- ETV6 (ETS variant transcription factor 6)
- GLUL (glutamate-ammonia ligase)
- EFNA5 (ephrin A5)
- IRAK3 (interleukin 1 receptor associated kinase 3)
- TGFA (transforming growth factor alpha)
- IFI16 (interferon gamma inducible protein 16)
- KCNQ5 (potassium voltage-gated channel subfamily Q member 5)
- P4HA1 (prolyl 4-hydroxylase subunit alpha 1)
- CTSD (cathepsin D)
- LRP5 (LDL receptor related protein 5)
- DPYD (dihydropyrimidine dehydrogenase)
- IER3 (immediate early response 3)
- CD109 (CD109 molecule)
- NUCKS1 (nuclear casein kinase and cyclin dependent kinase substrate 1)
- LY6E (lymphocyte antigen 6 family member E)
- RTN4 (reticulon 4)
- FAM20C (FAM20C golgi associated secretory pathway kinase)
- TGFB2 (transforming growth factor beta 2)
- DHRS3 (dehydrogenase/reductase 3)
- TENM4 (teneurin transmembrane protein 4)
- GLIS3 (GLIS family zinc finger 3)
- NPC1 (NPC intracellular cholesterol transporter 1)
- SLC5A3 (solute carrier family 5 member 3)
- RPL38 (ribosomal protein L38)
- NAMPT (nicotinamide phosphoribosyltransferase)
- TBL1XR1 (TBL1X/Y related 1)
- RPS21 (ribosomal protein S21)
- RBM25 (RNA binding motif protein 25)
- ZBTB20 (zinc finger and BTB domain containing 20)
- RBPJ (recombination signal binding protein for immunoglobulin kappa J region)
- GNAS (GNAS complex locus)
- KPNB1 (karyopherin subunit beta 1)
- ANKRD12 (ankyrin repeat domain 12)
- RBM47 (RNA binding motif protein 47)
- IL6 (interleukin 6)
- SERPINE2 (serpin family E member 2)
- S100A9 (S100 calcium binding protein A9)
- BABAM2 (BRISC and BRCA1 A complex member 2)
- CPEB4 (cytoplasmic polyadenylation element binding protein 4)
- LRMDA (leucine rich melanocyte differentiation associated)
- LCORL (ligand dependent nuclear receptor corepressor like)
- TOP2A (DNA topoisomerase II alpha)
- CP (ceruloplasmin)
- SMOX (spermine oxidase)
- UGCG (UDP-glucose ceramide glucosyltransferase)
- RANBP17 (RAN binding protein 17)
- PNISR (PNN interacting serine and arginine rich protein)
- NT5C2 (5'-nucleotidase, cytosolic II)
- KRT81 (keratin 81)
- SKAP2 (src kinase associated phosphoprotein 2)
- STC2 (stanniocalcin 2)
- CDKAL1 (CDKAL1 threonylcarbamoyladenosine tRNA methylthiotransferase)
- ZCCHC7 (zinc finger CCHC-type containing 7)
- MKI67 (marker of proliferation Ki-67)
- RPL34 (ribosomal protein L34)
